Organism: Homo sapiens
Source: Enrichr library Old CMAP
Set type: genes differentially expressed after treatment with a drug or compound
Resource: http://www.broadinstitute.org/cmap/

Up-regulated or higher (100):
ACTN3, AP2A2, ATN1, ATP2A1, BLZF1, BMP2, C1QB, CAMK2B, CCDC28B, CCR2, CD209, CD6, CDO1, CHAT, CHRNA2, CHRNA9, CLTC, CNN1, CREBZF, CTNS, CTSG, DOC2B, DPF1, ESR2, FAAP100,
FABP7, FGF1, FRMPD4, FUBP1, GAB1, GALC, GALR3, GARNL3, GBP2, GGTLC1, GHRHR, GLYAT, GNPTAB, GRB7, GREB1L, GSTM5, H2BC15, HRG, IKZF1, IL22RA1, ING4, INHBC, ITGA8, KCNH2, KISS1,
KLHL25, LAT2, LGALS9, LHX3, LOC100294102, LRIG1, LTB4R, ME1, MEAK7, MEF2C, MPPE1, MTSS1, NCALD, NIPAL2, NPTX1, NRF1, NTRK1, OLFM1, OR2S2, OTC, PARVA, PDE10A, PHLPP2, PIAS4, QTGAL,
REPS1, RHBDD3, RND1, RNF126P1, RNF208, RUNDC3A, SCN1B, SEMA4G, SEMA5A, SPINK2, SV2B, SYCP1, TADA3, TET3, TMPRSS6, TMT1A, TNXB, TRIM3, TRIM48, TTC38, TTLL1, UTY, ZIM2, ZNF154, ZNF280A

Down-regulated or lower (100):
ADGRB2 APOL6 ARHGEF10L B3GNT3 BMERB1 CBX4 CBX7 CCDC186 CCNO CDIP1 CFAP69 CGREF1 CHM CMKLR2 CPNE7 CRELD1 DBNDD1 DHRS9 DNAJB2 DOC2A EXOC5 FAAP24 FGL1 FKRP FLJ10213
GNG7 GTF2I H2AC11 H2AC16 H2AC17 H2AC4 HIRA HMOX1 HOXC11 IFT81 KCTD17 KCTD20 KRT34 KRT4 KRT9 LHPP LIFR LMO2 LOC100288387 LOC729164 MCMBP MGC12488 MRPS18C MX1 MXRA8
MYL5 MYLIP NLGN1 ODF2 OR12D2 OR2F1 PACS1 PADI1 PAQR5 PARP3 PCSK7 PDK4 PIN1P1 PLEKHA6 PLEKHO2 PPL PRR15L QPCTL R3HCC1L RAC3 RELB RNF170 RNF19A RPS6KA3 RWDD2A
SAMD9 SCGB2A2 SCNN1B SETD1B SGK2 SH3TC1 SLC2A9 SLC39A1 SMPDL3B TH THRB TIGD6 TPT1P8 TRPV1 TRPV6 TUBA4B UAP1L1 VASH2 VPS50 ZNF480 ZNF668 ZNF702P ZNF711 ZNF768 ZNF778

Gene set: metamizole sodium-3754
